Organism: Homo sapiens
Source: CM4AI KOLF21J CRISPRi Gene Perturbation Atlas, Harmonizome

Up-regulated genes (192):
KLHL29, LYPLA1, AIFM3, WDR3, CLIC5, C9orf152, NMU, CCR4, TNFSF8, CFHR3, MYOM1, DNASE1L2, MIP, GAL3ST2, FCAR, RNASE6, KCNA2, PLAAT2, IL17C, SLC6A3, CTXN3, NXNL1, UTS2B, STAM2, ACVRL1,
BARX2, CLEC4D, DHRS7C, RETN, OSBPL11, DIXDC1, ADAMTSL5, ENDOU, PPP6R2, S100A1, EMG1, NKX6-3, MOS, SLC67A2, PSKH2, TAT, IFITM5, SELL, IFIT1B, A1CF, SSTR3, ABCB11, CNR2, PRDM12, IDI2,
MAPK15, PARP15, RSPH10B, LTF, RTL9, WASF2, CARD16, MSMB, GBP2, CCDC198, KCNF1, GOLGA8J, SEMG1, TGM6, HAVCR1, ABCA9, PBOV1, MOV10L1, KLRK1, CHRND, LIMS3, OR51M1, RBP4, AKNAD1, SPATA31H1,
IYD, MARCOL, PRIM2, GATA1, ST18, OTOR, CHI3L2, UBA7, SEBOX, CABP4, CXCL16, KATNBL1, TDO2, MYOM3, HSF4, PRSS41, NYX, GLOD5, CTSW, SLC22A5, SPATA3, DIMT1, LRRC10B, NHLRC4, MYOC,
ALG2, GOLGA6A, LOC124903372, PEAR1, OR5A2, TBX3, GNG13, RNASE9, NIPAL4, NUGGC, AIPL1, CALML5, DDN, PADI4, MGP, HES2, ADORA3, PNLIPRP3, LRRIQ4, PLEKHS1, IL2RA, GGT6, LY6G6D, SLC35G6, TBC1D3L,
NNMT, NPHS2, IGFL2, FAM181B, WNT11, FOLR2, MYOZ2, C3orf85, H2AC1, C7orf78, CTSF, SERTM2, DNMT3L, LHX9, CDC37, SSX5, SLC46A2, GALP, CD52, METTL17, PF4V1, BATF, KCNK15, SLC16A11, ACADSB,
SMIM23, CASP4, PLIN3, CLEC20A, SSX3, CST9, ASB15, C20orf202, CCDC190, PI16, APOB, CCNB3, FOXB2, ARL14EPL, C1QL2, C20orf144, TNFRSF9, ZNF366, PCDHA1, POU2F3, EPCIP, ASTL, SPINK14, C9, PTGDR2,
CD6, DES, KLK15, MYH8, SIGLEC11, IGFBP1, SHE, NT5C1A, RHOT2, ZNF485, MB, C10orf90, TMEM176A, MS4A13, ORM2, KIAA1210, CEP85

Silenced gene: ZNF394
